BRD-K37283718
Homo sapiens, Harmonizome dataset LINCS L1000 CMAP Chemical Perturbation Consensus Signatures

Set type: small molecule perturbation
Association: gene-small molecule associations by differential expression of gene following small molecule perturbation
Measurement: gene expression by L1000 assay

Increased expression (340):
GADD45B, CHPF, RAB40C, DBNDD1, PTCRA, SEM1, ISOC2, ZBTB7B, ZNRD2, MXD4, POLDIP2, AAMP, IFITM3, GAMT, CSDC2, N4BP3, AMBRA1, REEP5, PYY2, PLA2G6, MOSPD3, GRAP, DNASE2, ERF, VEGFB,
FSD1, RENBP, LDB1, DBP, STK16, FADS3, ZFPL1, IFITM1, OPLAH, HR, SNN, CDKN1C, PLPPR2, NUTF2, PML, DGKQ, NT5DC2, H1-3, GUK1, GFUS, MRPS18A, DCAKD, MYH7B, OSBPL9, CHCHD7,
PRRG2, BPHL, NMRK2, RPL9, BBLN, FNDC4, LLGL1, RFX2, EPHA4, SAMD4B, EPHA1, ABCB8, MYOZ1, TAOK2, TOP6BL, HOOK2, CYB561, GPX4, FBXL18, RRAS, CYP46A1, PPP1R14B, RABAC1, LIPE, C22orf31,
UROS, KCNAB3, DHRS12, SH3TC1, HDAC5, PSKH1, ABCD1, THRAP3, PIGP, LMTK2, AKR1A1, LILRB1, MBL1P, HS1BP3, SNAI1, DEPP1, LZTS3, SSR3, MGAT1, FFAR3, VAMP5, CAPN10, TUBA4B, PREP, ADGRE5,
ACOT8, TOLLIP, UBE2M, SACK1E, PLD2, NCLN, UBTD1, ADAMTS13, OSTF1, RAB3D, MARK2, NDUFA3, STAT2, CD79B, RAC3, B4GALT1, LMX1B, ANKZF1, AGPAT3, DOC2B, ITGB3, DNAH3, CAPN5, PLD3, FBN1,
CHRNB1, TCL1A, SRPK3, CSNK1G2, SLC9D1, FZR1, GRIK5, ABHD8, SERTAD3, PILRA, MAP3K10, ZNF444, GNG7, TENM3, COMMD9, CD48, MVD, MYCNOS, GNB2, CTNNBIP1, LILRA3, STMN3, SIGIRR, PECR, CLDN15,
MUC4, RBFOX1, MTA2, KLHDC3, LSM12, HOXA6, CACNB3, PMM1, SH3BP1, FTL, MECR, NEFM, LMO1, MFAP2, SPSB1, FGF6, ERI3, SBF1, DDR1, SNRPD2, MRPL23, NFE2L1, SLC35C1, STK11, PLEKHJ1,
EPN1, SELENOW, CRLF1, TBC1D17, NTAN1, RPS6KB2, ALG12, ADISSP, AMDHD2, AP1S1, NDUFA7, CBX2, POU5F1B, ZFTRAF1, IDH2, ZFHX3, PLAG1, GDF2, HLA-E, ATP13A2, TLL2, TOMM22, DNAJC4, NPAS1, SESN1,
TRPM4, SOX21, RFX1, ITPK1, AP3S1, TMEM132A, WHRN, NOS1, NINJ1, UBL3, SV2A, MAL, PITPNM1, CAMKMT, HOXC8, HS6ST1, PRR7, P2RX2, ILK, SLC5A5, CAMK2G, ARPC1A, RER1, RPL36, MMP11,
EHMT1, FOXL1, TNNC2, SLC41A3, IFITM2, C19orf53, AASS, SIT1, STMN4, POU3F1, PRDX2, SCNN1D, ISG15, UNC93B1, MTMR14, NKX2-8, PCDHB11, TMEM259, DNAJB5, SPARC, LILRB3, CD151, KDELR1, RCC1, AP4M1,
PTPRS, ZNF669, ABO, HEYL, CDK9, UBE2S, MYL11, ACTN3, TUBA4A, RARA, CDKN2B, CALB2, COL18A1, SLC66A1, POLR2E, SREBF1, ATG13, LHPP, TULP1, AIF1, IBA57, GET3, MYL9, REM1, COL4A2,
SH3BP2, MAPK3, KPTN, HSPB1, TSPAN14, NR1H2, TEF, NTM, DBH, STX10, MMP17, TMEM160, ACTMAP, MAP4K2, WNT8B, EVL, LILRA2, PHF11, ASAP3, CDK2AP2, CFAP410, LIAS, GALK1, KCNG2, APOE,
DHX58, ARHGEF10, THEMIS2, SSBP3, IBSP, SYT5, KLC2, PITX3, MGMT, PKMYT1, ROGDI, TRIM17, RPL39, SSUH2, ZDHHC24, RPS29, SCARB1, RNF141, ACTA1, SYMPK, TGIF2, CASZ1, NOL12, CD300A, BSG,
GSN, IFI30, GRAP2, DNM2, GMPPA, DEAF1, SLC15A3, DOK3, SH2D1A, COX5B, ATP5F1D, DEFA6, PRMT7, NDRG4, KCNS1

Decreased expression (348):
ZNF180, OR1E1, GRM6, CTAGE1, OR2B2, AIPL1, NFASC, NOVA1, IKBKB, TAS2R13, ZNF510, DIAPH3, C10orf88, GOSR1, ZNF562, PLCXD1, LINC00588, GDAP2, CYLC2, ZNF702P, FAM204A, CA1, KNL1, ZNF492, HERC3,
PLAGL1, E2F3, METTL4, PTHLH, ADAMTS6, ZNF236, TAS2R14, CCDC121, HDAC4, BAZ1A, ZNF268, BTN1A1, NEK1, MMP20, TAS2R1, CYLC1, TCEAL4, KCND3, BMI1, GARNL3, ADCY10, PLSCR2, RFPL3, ECT2, SMARCA2,
TRAPPC11, RBM41, NMBR, PYHIN1, KRTAP1-3, QTRT2, MAGEB3, KERA, TAAR2, ZNF112, ZNF695, ZNF816, FBXO4, FSCN3, KRTAP4-7, TSN, REN, ICMT, ZNF157, PHF14, GAN, ZNF484, FCHSD2, CRB1, MMP27,
MATCAP2, ZNF432, ST8SIA1, SIPA1L1, PHF8, ARSJ, GPM6A, TAS2R16, EPPIN, ZFP37, EBNA1BP2, AVL9, TRAPPC13, ZBTB6, KLHL20, ZNF274, ZSCAN32, BAIAP2L2, RPA1, UBQLN2, PLA2R1, PPBPP2, GPX5, ZC3H11A, APPL1,
DDX5, WRNIP1, SNX19, GPM6B, AMELX, CSN1S1, KCTD9, SUPT7L, IKZF2, DKC1, CFAP68, NHLRC2, BAG5, PDZRN4, SLC5A4, SPO11, SMCHD1, ZNF287, TTC28, AKAP10, RALGAPB, IFNA5, MED23, CNTN5, OPA1,
OR7E24, TAS2R4, GHR, PPEF2, TVP23B, SPATA31F2P, RBBP7, GRIA2, CYP2U1, BCAN, GSTM4, TSHB, USP12P1, GRIN2B, CSN2, NME1, ZNF23, M6PR, TRIM9, ZNF623, RGS7, GON4L, BRD7, TOPBP1, MARK3,
MAP4K3, PIWIL1, MOB1A, IFNA7, TEX15, IQCH, INTS9, IFNA16, VEGFA, SYCE1L, ZNF528, SLTM, SNX29P2, CNKSR2, STAMBPL1, TCEAL1, BCOR, MC5R, RBL1, FGF20, CLEC4E, RUNX1, ZNF266, CMPK1, PRDM4,
USP53, CNOT1, RFPL2, KCNJ3, ISLR, HAS2, HS2ST1, NOTCH2, CCL7, HLA-DRB6, FAT1, ZCCHC4, DENND1B, PCNX4, CITED1, G6PC2, ZNF140, PSMD12, PARP1, RAB3GAP1, ZFP30, B3GALT5, ZNF701, H2BC12, AKT1,
CERS6, PDZRN3, MTMR1, RALYL, SEMG1, HRH4, GLRB, ZNF506, QSOX1, CROCCP3, HNRNPH1, SERPINB13, PER3, SNW1, ANO1, LCMT2, G3BP2, C2orf42, DNAJC16, TBK1, SBSPON, GCLC, OGN, NR2F1, POM121L9P,
NPC1L1, CAPZA1, PHLDA1, IFNA10, ARF6, CHD8, UNC50, CHD2, MDC1, ITGA9, SPTLC3, HNRNPU, PROZ, SYNM, VLDLR, MED31, BTG4, OR7A17, IL13RA2, PRKD1, FMOD, KIF4A, OR2B6, PPP1R12B, WLS,
TNN, ANKRD11, NDNF, SUPT16H, ACAP2, HTR2C, TAS2R8, FAM3C, SFPQ, PRPS1L1, PPP2R3A, BICC1, USP20, PRKAR1A, OLAH, ZNF107, ARHGEF12, FPGT, ST8SIA3, GMEB2, CD84, KRIT1, PAPPA2, MPPED2, RNPS1,
APLP2, SEC24B, ZNF835, HBB, MMP12, KLHL2, ZNF84, KIRREL1, GNAL, SETBP1, VENTXP1, ZNF529, MAP3K5, GOLGA1, FRK, KRTAP2-4, SYNJ1, TNS1, SETD6, FGF12, PCDH11X, NOL10, ADGRV1, ARHGAP11A, RAB40A,
NLGN1, MAU2, ZNF764, CEP192, COL8A2, NSUN7, PAX4, GINS3, RARS2, KAT2B, NAE1, SUSD5, LCOR, SF3A1, CNTN1, ADAMTS9, DDAH1, PRSS16, SLC6A2, EXO5, NIBAN1, PROX1, TRPS1, HNRNPA2B1, CCDC82,
DCAF1, CHRM2, TRPA1, PTK2B, NEUROD1, TYMS, RHOA, KIF15, MCM6, ZNF302, YOD1, HNRNPH3, TTC9, ZIC4, KCNA1, HERC2, CEP97, ZBTB11, MSTN, GTPBP10, FN3KRP, ZNF410, PRPSAP1
